Increased/decreased drug resistance in HAP-1, Cisplatin 200 nM
Homo sapiens, BioGRID ORCS

The authors screened for human ubiquitin pathway genes, including 629 E3 ubiquitin ligases and 56 deubiquitinating enzymes (DUBs), whose knockout led to increased resistance to the specified drug (positive log2fc) or increased sensitivity to the drug (negative log2fc).|Biological process: DNA damage

Cells: HAP-1 (Chronic Myelogenous Leukemia Cell Line)
Setup: Drug Exposure, 8 Days, Cisplatin 200 nM
Phenotype: response to chemicals
Library: CRISPRn (Hundley, 2021) (CRISPRn, knockout, Cas9)
Format: Pool, positive and negative selection
Genes scored: 697
Analysis: Log2 Fold Change (L2FC)
Hit criterion: Score.1 (Log2FC) <= -0.3 AND Score.2 (p-Value) <= 0.01 OR Score.1 (Log2FC) >= 0.3 AND Score.2 (p-Value) <= 0.01
Study: Hundley FV (2021), PMID 33539788

Hits (6):
- FANCL (FA complementation group L): Log2FC -1.08
- RFWD3 (ring finger and WD repeat domain 3): Log2FC -0.88
- RAD18 (RAD18 E3 ubiquitin protein ligase): Log2FC -0.783
- ERCC8 (ERCC excision repair 8, CSA ubiquitin ligase complex subunit): Log2FC -0.545
- NSMCE1 (NSE1 component of SMC5/6 complex): Log2FC -0.52
- USP34 (ubiquitin specific peptidase 34): Log2FC -0.352
